Set: TRAF3IP2
Species: Homo sapiens
Database: Harmonizome dataset CM4AI KOLF21J CRISPRi Gene Perturbation Atlas
Description: TRAF3 interacting protein 2. This gene encodes a protein involved in regulating responses to cytokines by members of the Rel/NF-kappaB transcription factor family. These factors play a central role in innate immunity in response to pathogens, inflammatory signals and stress. This gene product interacts with TRAF proteins (tumor necrosis factor receptor-associated factors) and either I-kappaB kinase or MAP kinase to activate either NF-kappaB or Jun kinase. Several alternative transcripts encoding different isoforms have been identified. Another transcript, which does not encode a protein and is transcribed in the opposite orientation, has been identified. Overexpression of this transcript has been shown to reduce expression of at least one of the protein encoding transcripts, suggesting it has a regulatory role in the expression of this gene. [provided by RefSeq, Aug 2009] (NCBI Entrez Gene Database, 10758)
Set type: gene perturbation
Association: gene-gene perturbation associations by differential expression of gene A following perturbation of gene B
Measurement: gene expression by RNA-seq

Increased expression (257):
PRSS53, DNAH8, PROC, ITGB7, SMTNL1, ST18, A1CF, CD86, PAX7, BIN2, SAMD14, CLEC4G, CD52, SSTR1, ZNF99, DAO, HCRTR1, SPRR2A, GRM2, ADAM12, SPAG6, PTGER2, ADAMTSL2, NYX, RBM38,
RXRG, FAM180B, CD160, UCP1, CPLX4, DNASE1L2, PAX8, GIP, LIPN, SCN2B, KNG1, PRICKLE4, CYP2E1, CRB1, TMEM176A, TXNDC8, RIMBP2, DDN, TNFSF10, C19orf67, LGALS2, REN, HINFP, TRPV6, GCKR,
SERF1A, STAU1, GMFG, AZGP1, TMEM100, SLC22A13, TKTL1, RASSF6, RIMBP3C, DLL4, SLC28A2, OTUD6A, SPATA31H1, PLG, STX12, SMLR1, ADRB3, DGCR6L, ASB4, BDKRB1, OR51M1, SLC22A8, C4orf50, SLC7A13, LRTM3,
SEPTIN14, H2BK1, LOC124902436, H3C14, CFAP97D1, GARIN1A, PLPP4, CALHM5, CCDC198, NECTIN4, IRAG2, MROH5, HNF1A, IL16, THUMPD2, LOC124900192, LIPJ, PVRIG, HBA2, SLC22A10, SIX2, OR5P3, ELF4, LRRD1, TNFRSF19,
MSX2, CACNA1S, NPIPB8, LRRC71, FRK, THOC1, S100G, CFAP45, APOBEC4, RANBP1, MYH13, BHLHA9, SLC5A9, NR5A1, SCN3A, CCDC7, VWA7, CIDEA, CHRFAM7A, HTR2A, ACOX2, MAGEA2B, SHOX2, CHI3L1, FGF10,
FGR, KCNV1, RNF222, ASTL, PATE3, KLK6, IGF1, ISLR, LRRC46, GNA15, EFCAB5, BAHCC1, AQP9, ANKRD63, KLF1, SLC7A9, PCDHGA3, IL36R, BCO1, TESPA1, KRTAP5-10, DNAJB13, CH25H, BRDT, IL40,
HAMP, NLRC3, ACCSL, HUS1B, IBSP, ITGA8, SFTA2, PCDH20, GAS2L2, PASD1, GPR149, ZNF648, AOC1, RAB7B, ANKRD30A, SYT5, GOLGA8M, CAMK1G, HRG, ITGAM, GPD1, RBP4, ART1, R3HDML, TMEM52B,
FAIM2, GRAP2, TMPPE, TGM1, C10orf90, C4BPB, RNF146, CYP2C19, TGM5, CYTH4, RBBP8NL, SHISA3, CEACAM20, LYPD5, FEZ2, LDHAL6A, KDM4A, ZNF324B, KIAA0825, UBN2, GSTM2, RRH, ACP4, C5AR1, RAP2B,
RITA1, SNRPC, TBCEL, FOS, SPDYE1, MYH14, MIER1, CREB5, SLC2A8, STRIP2, AP4E1, NEMF, TM4SF18, MBD2, HSPA1L, PIP5K1C, CAND2, VTI1A, HECW2, MIGA1, PENK, ABTB3, FHIP2A, ZNF214, SLC51A,
SLC61A1, MOAP1, SNRPD2, RAB2A, PDS5B, CHRNE, BBOX1, LIMD2, EMC4, NELFE, IL17RA, GLB1L3, CWC15, FAM216A, NOLC1, TSC1, CENPO, LOC122455342, PYGO1, SH3D19, ZDHHC15, GNL3L, BACE1, UNC13B, ZKSCAN7,
RRAS, ZNF808, SH3BP5L, SGK3, TMEM154, ACTL6B, PDIA5

Decreased expression (103):
- OR2F1 (olfactory receptor family 2 subfamily F member 1)
- NAT1 (N-acetyltransferase 1)
- TRIM72 (tripartite motif containing 72)
- PLCD4 (phospholipase C delta 4)
- SNAI1 (snail family transcriptional repressor 1)
- NOXA1 (NADPH oxidase activator 1)
- SPEF2 (sperm flagellar and cilia associated 2)
- S100A2 (S100 calcium binding protein A2)
- PHYHIPL (phytanoyl-CoA 2-hydroxylase interacting protein like)
- CRIP2 (cysteine rich protein 2)
- NRROS (negative regulator of reactive oxygen species)
- LAP3 (leucine aminopeptidase 3)
- TCAIM (T cell activation inhibitor, mitochondrial)
- AVP (arginine vasopressin)
- SPX (spexin hormone)
- INTS4 (integrator complex subunit 4)
- PRR22 (proline rich 22)
- SNX16 (sorting nexin 16)
- S100A5 (S100 calcium binding protein A5)
- LYNX1 (Ly6/neurotoxin 1)
- CPNE2 (copine 2)
- IHO1 (interactor of HORMAD1 1)
- ALKAL1 (ALK and LTK ligand 1)
- DOP1A (DOP1 leucine zipper like protein A)
- RETREG1 (reticulophagy regulator 1)
- NFIX (nuclear factor I X)
- PPM1M (protein phosphatase, Mg2+/Mn2+ dependent 1M)
- PHLDB3 (pleckstrin homology like domain family B member 3)
- LEF1 (lymphoid enhancer binding factor 1)
- CCDC17 (coiled-coil domain containing 17)
- ISM2 (isthmin 2)
- FAM3D (FAM3 metabolism regulating signaling molecule D)
- KLHL34 (kelch like family member 34)
- ZNF492 (zinc finger protein 492)
- GLUD2 (glutamate dehydrogenase 2)
- OR14A16 (olfactory receptor family 14 subfamily A member 16)
- MAN2B2 (mannosidase alpha class 2B member 2)
- RNF115 (ring finger protein 115)
- DUSP26 (dual specificity phosphatase 26)
- TRIP6 (thyroid hormone receptor interactor 6)
- SERPINA5 (serpin family A member 5)
- GOLGA8N (golgin A8 family member N)
- ANKMY2 (ankyrin repeat and MYND domain containing 2)
- KLK13 (kallikrein related peptidase 13)
- CXCR2 (C-X-C motif chemokine receptor 2)
- NTN5 (netrin 5)
- PCDHA11 (protocadherin alpha 11)
- CAPN6 (calpain 6)
- UCP2 (uncoupling protein 2)
- AP5S1 (adaptor related protein complex 5 subunit sigma 1)
- ANGPTL4 (angiopoietin like 4)
- ANKRD31 (ankyrin repeat domain 31)
- CFAP100 (cilia and flagella associated protein 100)
- PRR5L (proline rich 5 like)
- ARSL (arylsulfatase L)
- CSMD1 (CUB and Sushi multiple domains 1)
- HMGB2 (high mobility group box 2)
- NUDCD2 (NudC domain containing 2)
- KCTD9 (potassium channel tetramerization domain containing 9)
- PGCKA1 (PDCD10 and GCKIII kinases associated 1)
- CYB5R5 (cytochrome b5 reductase 5 (putative))
- PDIA6 (protein disulfide isomerase family A member 6)
- ENAH (ENAH actin regulator)
- SPDYE10 (speedy/RINGO cell cycle regulator family member E10)
- SPDYE16 (speedy/RINGO cell cycle regulator family member E16)
- RGPD1 (RANBP2 like and GRIP domain containing 1)
- HAP1 (huntingtin associated protein 1)
- ANXA9 (annexin A9)
- ABCB6 (ATP binding cassette subfamily B member 6 (LAN blood group))
- KIF23 (kinesin family member 23)
- STX1B (syntaxin 1B)
- COX7A2L (cytochrome c oxidase subunit 7A2 like)
- DDHD2 (DDHD domain containing 2)
- PPP4C (protein phosphatase 4 catalytic subunit)
- GLYCTK (glycerate kinase)
- ADGRL4 (adhesion G protein-coupled receptor L4)
- PYDC1 (pyrin domain containing 1)
- AARSD1 (alanyl-tRNA synthetase domain containing 1)
- PRICKLE2 (prickle planar cell polarity protein 2)
- DCUN1D5 (defective in cullin neddylation 1 domain containing 5)
- NEURL1B (neuralized E3 ubiquitin protein ligase 1B)
- TMEM62 (transmembrane protein 62)
- NRIP3 (nuclear receptor interacting protein 3)
- SF1 (splicing factor 1)
- C9orf153 (chromosome 9 open reading frame 153)
- REXO1 (RNA exonuclease 1 homolog)
- PEX13 (peroxisomal biogenesis factor 13)
- PAQR7 (progestin and adipoQ receptor family member 7)
- SURF4 (surfeit 4)
- ATP6V1E2 (ATPase H+ transporting V1 subunit E2)
- BANK1 (B cell scaffold protein with ankyrin repeats 1)
- AUTS2 (activator of transcription and developmental regulator AUTS2)
- MTPAP (mitochondrial poly(A) polymerase)
- ZNF385C (zinc finger protein 385C)
- DPM3 (dolichyl-phosphate mannosyltransferase subunit 3, regulatory)
- NEK7 (NIMA related kinase 7)
- TRAF4 (TNF receptor associated factor 4)
- DCUN1D3 (defective in cullin neddylation 1 domain containing 3)
- KLRB1 (killer cell lectin like receptor B1)
- IVNS1ABP (influenza virus NS1A binding protein)
- ZFP37 (ZFP37 zinc finger protein)
- PDLIM2 (PDZ and LIM domain 2)
- KLHL27 (kelch like family member 27)
